Silenced gene: ACSM3
Species: Homo sapiens
Database: CM4AI KOLF21J CRISPRi Gene Perturbation Atlas, Harmonizome

Up-regulated genes (243):
ARMCX5-GPRASP2, NOD2, GRM6, MPP4, CAB39, WDR87, HLA-DOB, MT1E, DUSP10, CYP2E1, MYOCOS, LGALS12, KCNH3, KLK2, PTH1R, ZNF662, IL40, FFAR4, VCX3B, WDR64, CPB2, HORMAD1, PHF24, RBBP8NL, PRR27,
RFX8, CFAP58, KMO, ALDH3B1, LOC124906010, STX11, GBA3, LOC124902436, CPLANE2, TTC9B, PSMD9, FANK1, TNFRSF18, CCR3, TRIB2, FYB2, ZBTB16, KCNS1, POTEJ, LRRC55, NLRC3, PUDP, ASB10, CACNA2D4, AWAT2,
PCDHA5, TG, UQCC4, TBX10, GAL, LRG1, SLC17A6, FOXO4, RFX6, LRRC25, GOLGA8T, ERMN, GNAS, PRKAG2, LGALS4, THSD1, TRIM73, SP100, GNLY, SPACA3, FBLN7, RHCE, AHSG, CXCL1, MRPL54,
PLA2G4C, DCUN1D5, KLF9, GPR85, NUDT18, ADGRE1, BMP2, ASB12, FAM89A, ZAP70, TENT5C, MARCOL, TLR5, DHX57, PTPN7, SLC22A9, IL18RAP, CA9, GPATCH2, CFAP157, NFAM1, CELA3B, H2AZ1, JAML, DNAAF6,
CD244, KCNA2, GLIPR1L2, BIRC3, CACNG3, CSNK2A2, CFAP126, CCDC90B, RNF39, H2BW1, MYOZ3, ZNF687, DSC1, CYFIP1, STIM1, NFKBIB, SERPINB7, NAT16, IL5RA, IL16, UBA7, LIPC, CIBAR1, MAP3K19, MSC,
PXDC1, PTGIR, ZBED11, LASP1, ASIC3, RBM43, SCGB1A1, PPHLN1, TMEM236, SLC9A2, ADAT3, RTN4RL1, ITGAL, C1orf146, GRHL1, SERF2, PLCB3, SFTA2, SOAT2, CYSRT1, KCNE1, TP53I11, PAQR9, C10orf67, RSPH10B,
SPATA31H1, KCNJ13, TMEM229B, MAGEA2, PARM1, ENG, PCDHGB1, C7orf57, CCN3, GJB4, KHDC3L, CD3E, SBDS, ZNF232, MAGEA12, TTR, TAC3, GNMT, KLB, TSHZ1, VTCN1, C10orf105, MRPS15, MYO1B, GSTA1,
FHL5, DNM3, GLMN, PSMA8, SLC40A1, CATIP, CRHR1, LRCH1, PPDPF, PLAAT3, TOMM40L, ADRA1A, FTSJ3, SCIMP, RWDD3, SLC6A17, FAM111B, HIP1R, LIX1, HLF, ANKRD22, TESPA1, SNRPB, RNF125, GSC2,
MSX2, TMEM272, SRPRB, SHOX, SNAP47, SCART1, LRRIQ4, KNG1, NACA2, FRG2C, PARP16, TRIT1, IL1A, ITGB7, SPCS1, GABRD, ASGR2, INSYN1, EFCAB9, MROH7, IFNE, TRIM74, KDELR1, FOXN4, PRDM13,
KLHL41, ERMAP, ANKRD55, C20orf202, GGH, TCEA3, IDNK, CCDC154, FBXO39, MT1A, ASZ1, OR8H1, UCN, RNF183, PTAFR, TPPP2, KLHL35, GNGT2
